Gene set: CHEK1 KD human GSE54267 sample 699
Species: Homo sapiens
Database: Enrichr library Gene Perturbations from GEO
Study: GSE54267
Set type: genes differentially expressed after knockdown, knockout, mutation or overexpression of the named gene
Resource: http://www.ncbi.nlm.nih.gov/geo/

Up-regulated or higher (324):
SLC27A1, CRADD, NRP1, LRP11, TMEM158, MYOF, NT5C, CDH4, AQP11, FBXW4, PGRMC2, RABL6, ADAMTS3, TNFSF9, XXYLT1, SPANXD, MMP3, CAV1, CEBPB, SCARNA14, TRIM51, RDH10, FJX1, ANXA10, IFIT2,
IRS1, ARHGEF3, SYTL2, STOM, NNMT, ADRA1B, PPA2, PDXK, ST6GALNAC5, CMBL, RAC2, SECISBP2L, ATOX1, AOX1, DEPP1, CCL26, LEPROT, DNAJA3, PDGFC, IGDCC4, SNHG8, TMED3, OPLAH, HADH, FAM120B,
RSL24D1, GCAT, DNAJB1, ETS2, PSTPIP2, TNFRSF1A, SPOCK1, NIFK, ATP6AP1, SNAI2, SCARNA13, DCAKD, TENT5B, LOC727924, PEX11B, WIPI1, PPP1R18, NIPAL3, B9D2, BCAR3, TENT5A, TMED1, CAMK2N1, LPIN1, ZFYVE26,
HMGCS1, SLCO1B3, TBC1D23, CTSL, MANBA, PI3, MAP3K7CL, MARCHF4, SEL1L3, CCDC90B, NPEPL1, EBPL, SPARC, PLAC1, HMOX1, EBI3, ACTA2, SCARNA18, COL8A1, CCDC148, MAPKAPK5, FAM86HP, SERTAD1, XPC, HTRA1,
TFPI, SERPINE2, CSNK2A2, CAVIN2, FST, SGK1, TRIAP1, SLC2A1, TRIML2, CDA, FOXD1, WFS1, FRMD5, EMILIN2, PHLDA3, CCDC9B, SNORA79, H1-0, GPAT3, SPANXC, MSLN, COL13A1, DPYSL3, SPANXA1, BIN1,
RBP1, NCSTN, CLDN1, MICA, UCA1, S100A16, BHLHE40, EMP1, FES, BCYRN1, SLC12A8, SOX9, TMEM154, PLK2, CLIP4, TLN2, DUSP14, P3H2, CCND1, ADAMTS6, RCAN2, PMAIP1, EZR, BCL2L13, TNNT2,
PIK3IP1, FLRT3, AVPI1, MXD4, ADM, CD70, ZBTB20, ATF5, DAB2, KRT34, TOR3A, CDKN1A, GDF15, RNA18S5, COX7C, CCND2, FBN2, CPA4, MIMS1, KCTD3, NINJ1, VTRNA1-1, SACK1H, SCARNA8, CHST4,
HEBP1, EFEMP1, ANKRD13A, TUBB6, LRRN1, AEN, SERPINE1, TTC17, PGM1, MCEE, ZSCAN4, ARL14, SLC12A9, POLR3GL, TIGAR, NMI, SEMA4D, ERRFI1, CD44, TLCD5, NEK6, ABCB9, PPP3CA-DT, LHPP, MET,
PLAU, GBE1, SDSL, MFAP5, STAMBPL1, WWC1, RRS1, JADE2, ASNS, SYTL3, SMIM19, MYBL1, SALL4, TAX1BP3, BAG3, LYPD6, GLUD1, SCARNA11, SDC4, KLF5, DHX32, CDO1, PLAGL1, DAGLB, AGA,
TST, SLC7A5, GPC1, CD151, SPANXA2, GADD45A, OSMR, RBM3, TMBIM4, DCBLD2, LRRC8A, TP53INP1, GTF2F2, ANTXR2, CARD10, ARPC3, INPP1, PDLIM1, ABCC3, S100A2, C19orf33, KLF6, MUC1, PTPRM, CBX1,
ADORA2B, LOX, PLXNA1, IGFBP5, COL5A1, USP36, ARMH4, TBC1D2, SERPINB7, BTG2, LPAR5, SFN, FUCA1, SCARNA20, SYTL1, CPOX, FBXL13, SNORA73B, MAP6D1, SCARNA16, TSPAN10, CATSPER1, CDK6, TRIM49D2, FNBP1,
RSPH3, S100A6, SNORA73A, COTL1, ACKR3, RNASET2, LRRC41, CNKSR3, GPRC5A, TRIM49C, TRIM49D1, MMP9, PRNP, SEMA3A, DDIT4, RAB40B, TRAPPC6A, CARHSP1, SLC33A2, LIPA, PUDP, NCEH1, SLC2A3, ZFP36L2, KLF2,
SLC1A5, PLAT, ARHGEF18, EHBP1, RRM2B, SCG5, FOSL1, TRIB1, MOCOS, GAS1, FEM1C, PTRH1, NEU1, TULP3, PPCS, SERPINA1, CLCN7, HSPB3, EDN1, PSG9, TLR4, SPINK6, PCOLCE2, AHNAK

Down-regulated or lower (276):
ABCA13, ACAA2, ACADL, ACADM, ACTG1P4, ADAT1, ADCY3, AFF3, AGO1, ALDH1B1, ALOX5AP, ANKRD27, AP5M1, APOBEC3B, ARHGAP28, ARL6IP1, ARL8B, ART5, BAMBI, BEX1, BEX2, BMP6, BMP8B, BMPR2, BRSK1,
BUB1B, C1QL4, C4orf46, C5orf34, CA2, CABP7, CALM1, CAMK1, CARMIL2, CBFB, CCN1, CCN3, CCNB1, CDCA3, CDH11, CDK1, CELSR2, CENPU, CERS6, CHEK1, CHUK, CLDND1, CMPK1, CNTNAP2, COBLL1,
COL3A1, COMMD8, CPS1, CRABP2, CRY1, CSPG5, CSRP1, CSRP2, CXADR, CXXC5, CYRIB, CYTL1, DBNL, DCP2, DDAH1, DEGS1, DHX15, DHX33, DLC1, DLGAP5, DNAJC1, DNM3, DOK1, DSCC1, DSG2,
ECT2, EDEM1, EFHD1, EI24, ELL2, ELOVL4, ELOVL5, ENO3, EPB41L3, EPDR1, ESPL1, FAM32A, FEZ2, FGD1, FGF11, FHL1, FLJ41455, FOXD2-AS1, FOXO1, FOXP1-IT1, FOXS1, FSCN1, FZD6, GABARAPL1, GADD45B,
GAGE8, GASK1B, GID8, GLIPR2, GMNN, GNA13, GNG11, GNG12, GNPDA1, GOT1, GRSF1, GSTT1, GTF2IP1, H2AZ2, H3P6, HAPLN1, HEBP2, HLTF, HMGB1, HMGB2, HOXA10, HOXA11, HOXA13, HOXD10, HSD17B11,
HTR2A, IARS2, ID1, ID4, IGF2R, INAVA, ITPR1, IVNS1ABP, JAZF1, JPH3, KAZALD1, KCNK1, KCTD20, KIF11, KPNA3, LAMB2, LANCL1, LEMD3, LIFR, LIN7C, LOC644936, LPL, LRRC1, MAD2L1, ME1,
MIR1915HG, MKX, MLLT11, MRPL47, MYL9, NAP1L1, NDC80, NEDD1, NFKBIZ, NIBAN2, NKX2-2, NOTCH3, NOTUM, NR2F6, NUAK1, NUDCD2, NXT2, OTULIN, PABPC4L, PALS1, PAPSS1, PARP4, PCDH18, PCNA, PCOLCE,
PDP1, PFAS, PIR, PITHD1, PITPNM1, PLCXD1, PLEK2, PLK1, POC1B, POLE3, POMT2, PPIB, PPIL1, PPP2R3C, PRR11, PRRC1, PRXL2B, PSRC1, PTBP2, PTBP3, PTMA, PTMS, PURA, RAB8B, RAF1,
RAI14, RALA, RAP2A, RAP2C, RAPGEF2, RASGRP1, RCAN3, RDX, RHOU, RNF187, RP2, RUMY4, S100A4, S1PR5, SACM1L, SAMD11, SAPCD2, SBK1, SCOC, SDC2, SERP1, SFXN1, SKP2, SLC4A7, SLC71A2,
SLC8A2, SMAD6, SMAD7, SMARCA1, SMARCC1, SMIM13, SNORD16, SNRPD1, SP4, SPDL1, SPIN4, SRP19, SUB1, SYNCRIP, TAGLN2, TBC1D9, TBC1D9B, TCEAL2, TCF15, TEAD2, TINAGL1, TINF2, TIPE1, TLCD4, TLL1,
TMEM223, TMEM245, TMEM51, TMEM64, TMSB15A, TNNC1, TRAM1, TRIM2, TRMT10C, TVP23B, TVP23C, TXNL1, UBA6, UBE2N, UBE2Q1, UHMK1, UQCC5, USB1, USP24, VAMP3, VLDLR-AS1, WASF3, WDR82, XPR1, ZXDA,
ZXDB
